Silenced gene: DDIT3
Species: Homo sapiens
Database: CM4AI KOLF21J CRISPRi Gene Perturbation Atlas, Harmonizome

Up-regulated genes (250):
ADAD2 ADGRG1 ADGRG3 ADH1A ALAS2 ALDH1B1 ANGPTL4 ANKRD2 APOBEC4 APOF APOH ARHGEF38 ARL11 ASB15 ASB18 ASPDH BLNK BLVRB BNC1 BNIP5 C11orf42 CACNG1 CALCA CBX8 CCDC66
CCER2 CCNO CCR6 CD3D CD69 CDH17 CDK5R2 CDK7 CERKL CETP CHD2 CHRFAM7A CHRNA6 CHRNG CKB CLK3 CNGB3 COL11A2 COL19A1 CORO6 CPA2 CPNE4 CREG1 CSAG3 CSDC2
CSF1 CSF2RB CTAG2 CYP4A11 CYP4Z1 DNAAF6 DNASE1L3 DND1 DOP1B DRC5 ELAVL4 ENTPD3 EPC1 EPHA10 EPSTI1 ERICH5 EXOC1L F8A1 FAM90A1 FCN3 FETUB FGFBP1 FIMP1 FKBP11 FPR1
FRS3 GABRA3 GALNT16 GARIN6 GCNT3 GHRH GIMAP2 GJA4 GJA5 GLIPR1L2 GNB2 GOLGA8N GPR52 GREM1 GSTT4 H1-6 HAS1 HCRTR2 HDAC3 HELLS HFM1 HHATL HIGD2B HNRNPLL HRCT1
IGSF6 IL18R1 IL6R IQCH IRX3 ITGA10 KCNJ11 KCNJ4 KCTD4 KIF4B KISS1 LEP LGALS7B LILRA5 LILRB3 LILRB4 LIPF LMTK2 LRP8 LY6L MARK4 MC4R MDGA1 MEGF11 MEIG1
MGAT4D MINDY4B MIP MS4A12 MST1 MTA1 MTERF1 MUC15 MUC16 MUC22 MUCL3 MUSK MYADML2 MYCT1 MZB1 NAT2 NELFA NFAM1 NGB NGEF NHLRC4 NIT2 NLRC3 NLRP3 NMT2
NPFFR1 NPNT NUGGC NUTM2B OR2A12 OSTN OVOL1 PAK3 PATL2 PAX3 PCDHB9 PIGW PLGLB1 PPP1R14D PPP1R3B PROX2 PTGDR PTGER1 PTPRC RAMP3 RASAL2 RASD2 RBBP8NL RBM44 RDH16
RHOXF2 RIPOR2 RNF222 RSPO1 RUFY4 SAA2 SAPCD2 SBSN SCG2 SEL1L SERPINA11 SGCG SLC22A25 SLC22A8 SLC5A7 SMLR1 SMYD4 SNX27 SNX31 SP7 SPATA31E1 SPDEF SPDYE2B SPEGNB SPHK1
SPINT3 SPON2 SPX SYN2 SYNDIG1 TBX3 TCAP TECTB TESPA1 TEX12 TEX46 THAP7 THRSP TIMM17A TLDC2 TLR4 TM4SF18 TMEM108 TMEM132B TMEM213 TMEM217 TMEM31 TMEM61 TNFRSF11B TNFRSF14
TNFRSF19 TNIP3 TRAF6 TRERF1 TRIM10 TSPAN31 TSPAN32 TSPO2 TULP3 TXNDC8 UMODL1 UROC1 UVSSA VCX3A VPS29 VSX2 VXN WAS WDR64 WFDC6 ZEB2 ZNF233 ZNF491 ZNF507 ZPLD1
